Gene list: 4-Chloro-2-Nitroaniline-1200 mg/kg in CMC-Rat-Kidney-1d
Species: Rattus norvegicus
Database: Enrichr library DrugMatrix
Set type: genes differentially expressed in rat or human cells and tissues after a compound
Resource: https://ntp.niehs.nih.gov/drugmatrix/

Up-regulated or higher (306):
Abcb6, Abcc4, Abhd17c, Acaa1b, Acaa2, Acadl, Acadvl, Acox1, Acsl1, Acsl3, Acsl4, Acsm2, Adamts1, Adh1c, Adora3, Adtrp, Agxt2, Ak4, Akr1b15, Akr7a3, Aldh6a1, Ankrd37, Anp32a, Apcs, Apoe,
Araf, Arid2, Arl8b, Atf3, Atp5f1c, Atp6ap2, Atp6v0b, Atp6v1a, Atp6v1h, Bhlhe41, Btg2, C1qbp, Ca2, Ca3, Calml4, Canx, Cbs, Ccng1, Cd63, Cdip1, Cebpd, Ces1c, Chd1l, Chdh, Ciapin1,
Cideb, Cipc, Cisd3, Cldn7, Clk4, Coprs, Cox19, Cox5a, Cpq, Cpt1a, Crat, Crb3, Crem, Cth, Ctsc, Ctsf, Ctsh, Ctsl, Cxcl10, Cyb5a, Cyb5b, Cyp2e1, Cyp4a8, Ddc, Ddit4l,
Decr1, Depp1, Dgkg, Dlat, Dmgdh, Dnajb9, Dpp7, Dusp5, Dynll2, Eci3, Egr1, Ehhadh, Emc3, Epcam, Ephx1, Erlin1, Etnk1, Ezr, F3, Fads1, Fah, Fdft1, Fgl2, Fh, Fos,
G0s2, G6pc1, Gadd45a, Gal, Galm, Galnt11, Gars1, Gclc, Gclm, Gdf15, Gdi2, Gem, Glb1, Gldc, Glod5, Glul, Glyatl2, Gnmt, Gpx2, Grn, Gsr, Gsta2, Gstm1, Gsta3, Gstp1, Gstt3,
Hacl1, Hdip1, Herpud1, Hibadh, Hmga2, Hmox1, Hspa5, Hspa8, Id1, Idh3g, Ier2, Ifrd1, Itprid2, Ivns1abp, Jun, Junb, Kcna2, Klf6, Klf9, Klk1b3, Kmo, Larp4b, LOC690109, Lrpprc, Mcrip2,
Mgp, Mgst1, Mif, Mrpl15, Mrps18b, Mrps35, Mrps9, Msmo1, Mtarc1, Mtarc2, Napa, Nat8f3, Ndel1, Ndrg1, Ndufa3, Ndufa5, Ndufs7, Neurl2, Ninj1, Nipsnap1, Npm1, Nqo1, Nr0b2, Nr1h4, Ntmt1,
Olfml1, Osgin1, Pacsin2, Pah, Palm2akap2, Pals1, Pbld1, Pck1, Pecr, Per1, Pgam1, Pgcka1, Pgk1, Pgrmc1, Plac8, Plau, Plcb1, Plpbp, Pmvk, Pnpla2, Pnrc1, Popdc2, Ppcs, Prdx1, Prelid1,
Prodh2, Prpsap2, Prxl2b, Psma1, Ptcd3, Ptgds, Ptpn23, Pxmp4, Pyroxd2, Rab5if, Rab6a, Rarres2, Rbm8a, Rbp1, Retsat, RGD1564906, RGD1565157, Rhoc, Rida, Rin2, Ripk4, Rnasek, Rnf181, Rpl6, Rps11,
Rps17, Rps20, Rps3a, RT1-Da, Rufy1, Sat2, Sdhb, Selenbp1, Selenop, Shmt2, Sik1, Slc13a2, Slc17a5, Slc20a1, Slc22a12, Slc22a18, Slc22a5, Slc25a10, Slc25a25, Slc25a33, Slc25a45, Slc27a2, Slc2a2, Slc31a1, Slc38a3,
Slc3a2, Slc40a1, Slc4a4, Slc6a13, Slc6a18, Slc7a9, Snx5, Sod1, Sod2, Sorbs1, Spns1, Src, Srxn1, St3gal6, Stradb, Suclg1, Taldo1, Tgif1, Thnsl2, Tmbim6, Tmem134, Tmem150a, Tmem205, Tmem252, Tnfrsf12a,
Tnfsf13, Tpt1, Trnt1, Tsc22d1, Tsc22d4, Tsku, Tst, Tubb4b, Txn1, Txnip, Uap1l1, Ube2b, Ugdh, Ugp2, UGT1A6, Ugt2b15, Uhrf2, Upb1, Usp2, Vdac2, Vegfa, Vmp1, Vps51, Wbp2, Xpo1,
Zbtb7a, Zfand6, Zfp354a, Zfp36, Zfp36l1

Down-regulated or lower (294):
Ndfip1, Pole4, Fam120a, Arf4, Mrps23, Atrnl1, Hspa4, Anapc2, Selenof, Aspg, Xxylt1, Tmed7, Anpep, Marcks, Acss2, Inmt, Ldhal1, Calb1, Dusp7, Ybx3, Rps10, Hao2, Vim, Ppfibp1, Nrep,
Ehd4, Atp5f1a, S100a1, Gatm, Hnmt, Klc1, Msrb1, Atp1b3, Churc1, Abcb10, Tprg1l, Abhd14b, Cycs, Ahcy, Sfpq, Bckdhb, Hipk1, Acadm, Kifc1, Hnrnpk, Akt1, Fhl1, Ppp1r18, Calm3, Camk2n1,
Mrpl28, Dcxr, Gucy1b2, Rpl10a, Map4k3, Cggbp1, Jagn1, Ibsp, Acy1, Cxxc5, Wdr1, Entpd4, Sephs1, Ybx1, Rnls, S100a4, Btf3, Cdc50a, Slc38a2, Uba2, Nek7, Cp, Vdr, Gamt, Lgals3bp,
Tmem183a, Odc1, Tmem223, Znrf1, Myh9, Sparc, Nedd4, Srrm2, Clcnka, Cstb, Plpp3, Ankrd10, Tmlhe, Egf, Lyz2, Rps19, Stmp1, Lamp1, Inhbe, Son, Dstn, Csde1, Nudt4, Grem1, Slc39a8,
Tram1, Fbp1, Stmn1, Adss2, Cela1, Pnp, Rpsa, Nlrp6, Gc, Slc3a1, Prc1, Cox7b, LOC302085, Itm2c, Nme2, Tagln, Pttg1ip, Vkorc1, Smndc1, Rpl32, Sae1, Fxyd2, Rab29, Papss1, Ndufb8,
Hsd11b2, Ltbp4, Pkig, Igfbp5, Akr1b1, Gbe1, Slc37a4, Slc25a30, Aadat, Copz1, Krt7, Alas2, Nap1l4, Tnfsf12, Calm2, Slc19a1, Fmo3, Faap24, Eln, Plod2, Col4a1, Wls, Furin, Btbd1, Ncbp1,
Umod, Fth1, Snw1, Anxa1, Lage3, Rps6, Sdcbp, Mrpl53, Degs1, Col4a5, Bsg, Nlgn2, Flna, Wdr13, Col6a3, Macroh2a1, Ppp1cc, Tmem256, Spon1, Uso1, Tff3, Pdcd6ip, Tmem14c, Ldha, Mxd4,
Dus1l, Prdx2, Dcn, Pmpca, Mal2, Cavin3, Pfdn5, Dcakd, Clic4, H1f0, Rack1, Lrpap1, Bckdk, Urod, Rbbp7, Pcolce, Iah1, Slco1a8, Rab11a, Samm50, Cltrn, Nomo1, Cndp1, Tln1, Tns1,
Creld2, Tgoln2, Cdo1, C13h1orf116, Fbxl14, Tubb5, S100a16, Rps15, Spp1, Gpx3, Prkar2a, Mpp1, Selenow, Dnpep, Nid2, Med20, Isyna1, Esd, Pccb, Psmb7, Fem1b, Psmb3, Pts, Psph, Lrp2,
Espn, Smad5, Lactb2, Snx3, Cbx6, Tgm2, Cdh1, Cope, Khk, LOC103690178, Defb1, Raly, Pklr, Kiaa1191, Eif4g2, C18h18orf32, Ak3, Sult1a1, Mpc1, Anapc5, Anxa5, Dek, Dio1, Tpcn1, Slco1a1,
Abhd14a, Oplah, Hsbp1, Spp2, Slc22a2, Serp1, Sult1c2a, Dpp4, Cxcl12, Rnf10, Fbxl5, Stt3b, Ccdc47, Fbln5, Plcg1, Stk10, Tuba1b, Eef2, PTHR1, Mgat4b, Tbca, Notch2, Akr1a1, Kank1, Tnc,
Bkgd, Cryab, Atp5mc3, Alad, Col18a1, Pitpnb, Rpl12, Pdgfa, Ccni, Dynll1, Tcp1, Rpl39, Ei24, Trim28, Slc7a12, Plbd2, Psmd11, Trim35, Prph
